Perturbed factor: ATF2 (DataSet_01_206)
Species: Homo sapiens
Database: KnockTF
Method: differential expression after knockdown or knockout of a transcription factor or cofactor; direction is not given

Most changed genes, in the source's order (500):
ARHGDIB, HSPA1B, CATSPER2, MT1G, CDC14B, ARHGEF6, SPRR2D, LAPTM5, LITAF, HDC, S100P, ITM2A, PTGES3, ALDH1A1, HSPA1A, DDX51, DUSP19, DLK1, BCAT1, GPD1L, WDR54, IL18RAP, NRIP3, CYFIP2, COL6A3,
SDHAF3, SOSTDC1, CEP19, FH, RAB8B, LOC90586, SCYL2, EID2B, PSMD14, ISOC1, CPVL, PFKFB4, KCNH6, ZNF682, SAP30, LGMN, DERA, PRKRA, RPL23, ZNF549, FRG1, LDHA, LRRFIP1, DNAJC12, PRG2,
HSPA6, STAT5A, BNIP3L, MAD2L1, CCNY, EFHD1, KPNB1, FTH1, SEC61B, ZBTB40, ZC3H15, FNBP1, ARL5A, PCED1B, EEF1E1, BNIP3, SEMA3E, ALDOC, TCEA1, TMEM154, LYSMD2, MCMDC2, DEK, RYBP, DOCK11,
RNF20, ARL16, CAPZA2, GFPT1, TMEM17, IMMT, ZMAT3, MARCKS, YWHAB, HSD17B7, SERPINC1, PJA2, RPA3, PPP2R5E, PHF21A, ELAPOR2, AKR1C3, ARHGAP15, METTL21A, TMEM14B, TMSB10, SLC25A21, ZNF175, PLCG2, TXNIP,
COA8, NUP88, UCHL5, NFE2L2, CSNK1G2, SAMSN1, MPC2, SRP72, CHMP5, GBE1, MICU2, CXCL8, LOC388588, CLIC4, ZCCHC7, GGA1, MRPL15, ZNF207, SRGN, SLC25A36, UQCRC2, SNORA10, ATF5, GDI2, TCF12,
AP3B1, ARG2, TRIM4, MAOA, CORO2A, NDUFAB1, NMD3, PGK1, PDCD6, TRIT1, CHRNA5, IBTK, GLTP, COXFA4, SHROOM4, SMIM19, VRK1, ITGB3BP, VBP1, CCDC15, CHD7, CORO1C, IGBP1, MPC1, PPP6C,
COMMD3, CAT, PPCS, STT3B, DSTN, CBR4, CTNNAL1, ZNF692, DNAJA2, CTNNA1, MTPN, PCM1, DGCR2, VGLL4, PRKCQ, ZFR, NFU1, DYNC2I1, MTHFD2, WDFY1, PHACTR2, SMYD3, DDX50, S100A6, TBPL1,
ELOVL5, YWHAG, LINC00467, GDF15, CRBN, TMEM183BP, DCP2, COMMD10, YES1, RPUSD4, GTF2F2, RALBP1, RAB5A, METTL5, ALOX5, ADTRP, ARL2BP, POLR3GL, CCNK, SPIRE1, UBE2E1, DUSP23, DRAP1, PPP1CC, CLNS1A,
ADM, MCTS1, PGGHG, HDAC2, PPM1E, USP3, OSTF1, BET1, KATNA1, MRPS28, FOXJ3, WIPI1, EIF1B, HS3ST3A1, MIR9-1HG, RARS1, NEU1, ARPC5, ZNF394, GHITM, IGFL2, RPL23A, TARS1, IGF2BP2, STAU1,
FGF13, PRMT3, WDR13, VIM, NCOA4, YY1, BOLA3, CHCHD6, G0S2, NCALD, ACTR3, INSIG1, BBX, GTF3A, EXOSC8, AUNIP, GTF2H5, AKR7A2, MSH6, RMDN1, TAMM41, HDDC2, CCDC28A, LAP3, UAP1,
ARPC1A, GLCE, KHDRBS1, FBXL13, WDR41, ANXA7, PNPO, RPP40, SRPK1, TM7SF2, SLC25A13, LOC285074, MAGEB2, RDX, ASH2L, AASDHPPT, SRP9, ACADM, NIPSNAP2, SUZ12, SERPINB1, METAP2, TMEM126A, TAX1BP1, NARS2,
CAB39, ZNF281, STAU2, GRIPAP1, CRYAB, CPD, CRYZ, LMOD3, RHOA, LANCL1, SLMAP, YWHAQ, YBX3, TMEM123, LACTB2, ANKRD37, PTPN12, ACLY, ARL6IP6, AKR1C2, ACP5, SACM1L, RBBP7, PRDX3, ACBD3,
YEATS4, GOT1, PREPL, CEP20, ZNF277, TTC32, TSLIG3A, SMNDC1, FBXO28, CMAS, LDHB, EEIG2, EPS15, WASL, MCEE, LYPLAL1, SLC25A51, AP3S1, DARS1, PPA1, RTRAF, AGPS, COMMD1, SNORD48, IDI1,
CREB1, TRIP12, P2RY11, SUCLG2, CCNG1, CENPF, FADS1, RBM12, LRBA, MRPL17, LHPP, DUSP21, VDAC1, EHD1, LOC729603, MRPS35, PGM3, MTREX, PCNP, RFC1, CDC5L, ECI2, NPM1, RNGTT, RPL7,
USP38, ACO1, MYH10, CNIH4, DHX32, SPMIP3, PRDX6, MCM6, PPP2R3C, VCF1, NACA, MND1, ABCE1, WDR1, MAP2K1, PGM2, SUB1, SRP19, DCTN4, RBX1, SMARCD1, BLVRB, RAB3GAP1, ZNF627, ANXA1,
MRPL54, CCDC34, NCAM2, MIGA1, NMT2, OARD1, SDCBP, CHD1, LIMS1, RHBDL2, KLHL24, RPIA, PSMD6, RNASEL, PSIP1, ATP6V1A, GBP2, SPRED1, SDHD, FADD, RAB22A, COP1, MT1X, STK40, LTA4H,
STK26, POMP, ZNF652, TUBB1, TUBAL3, PPP1R3C, SSBP1, MORF4L1, RHOT1, ITGB1, MSRB2, ARL6IP5, PRKAR1A, CA1, CAPZA1, CAVIN2, PROS1, STXBP5, APAF1, RBIS, GMFG, EIF4E3, TOMM70, RPL39L, MTDH,
ECHDC3, SMARCC1, ARHGEF18, UBE2V2, LCP1, KPNA4, FBXO8, RELN, RNF138, RAB10, ZNF22, PAPOLA, LIN28B, CTCFL, CPSF3, EPHB6, ZMYM4, MCM10, ME2, PAIP2, XRCC2, CCDC6, PTBP3, TBC1D7, GTF2IRD2,
CEBPZ, PARP1, GRPEL2, NOSTRIN, GTF2A2, ENY2, PLRG1, LASP1, HIP1, NFKB1, ALPP, IARS1, ALDH9A1, RPS28, PTMA, KLHL12, NUMB, ZNF148, GNAI3, COPS4, CCP110, LOXL4, KRT19, TPM1, ANAPC10,
RIOK2, MRPL13, PHF3, VPS29, CTAG2, BICRAL, CEP350, CTDSP2, ATP5PB, JUN, LZTFL1, DNAJC7, PSMA3, FKBP14, ZFP90, ALG5, MAPRE2, FUBP3, PDCD10, LYN, WDR75, PPP2R5C, RDM1, UGDH, PSMA1
